LJP006 HME1 24H-fostamatinib-3.33
Homo sapiens, Enrichr library LINCS L1000 Chem Pert

Set type: genes differentially expressed after treatment with a drug or compound
Resource: https://clue.io/

Up-regulated or higher (94):
SIRT3, GOLGA8B, KRT6A, RBKS, TMEM45A, TPD52L1, TXNIP, CA12, KRT17, AREG, PLCB1, CCNG2, GJA1, SOX4, IGFBP5, CTDSP2, LBH, KRT14, HTRA1, RFX5, PTK2B, FGG, MXRA5, ZNF277, WDTC1,
BTG1, TP53TG1, ST6GALNAC2, TANK, CADM1, CDK5RAP3, TSC22D3, CYP1B1, HES1, CALD1, TNFSF10, ZBED2, COL1A1, COCH, DUSP4, LGALS3, CDK14, VCAN, CLCA2, PDCD4, SAT1, N4BP2L1, CPE, COL3A1, TPBG,
N4BP2L2, TP63, SCGB1D2, PTHLH, CD55, SDC1, GLUL, CD9, KRT5, ITM2B, CHN2, HBP1, RGS2, CD24, NDRG1, IGFBP2, ASS1, POSTN, F2R, PRNP, MFGE8, COL4A5, GLRX, GSTM3, DUSP1,
SPINK2, GM2A, C1S, KRT7, DST, LAMB1, OGA, SH3BP5, RARRES1, OPN3, TPP1, TERT, ADGRG2, SELENOP, EGR1, ARID5B, S100A7, ZMIZ1, PEG10

Down-regulated or lower (38):
- ADRB2 (adrenoceptor beta 2)
- ARF1 (ARF GTPase 1)
- AURKA (aurora kinase A)
- BAD (BCL2 associated agonist of cell death)
- CD36 (CD36 molecule (CD36 blood group))
- CDC42 (cell division cycle 42)
- CEP55 (centrosomal protein 55)
- EBP (EBP cholestenol delta-isomerase)
- EIF5A (eukaryotic translation initiation factor 5A)
- ENPP2 (ectonucleotide pyrophosphatase/phosphodiesterase 2)
- FCER1A (Fc epsilon receptor Ia)
- FOLR1 (folate receptor alpha)
- GALNT12 (polypeptide N-acetylgalactosaminyltransferase 12)
- GNAS (GNAS complex locus)
- GOLM1 (golgi membrane protein 1)
- H2AX (H2A.X variant histone)
- HAT1 (histone acetyltransferase 1)
- IFRD2 (interferon related developmental regulator 2)
- INSIG1 (insulin induced gene 1)
- ITGA6 (integrin subunit alpha 6)
- ITGB1BP1 (integrin subunit beta 1 binding protein 1)
- KIF5B (kinesin family member 5B)
- KLF4 (KLF transcription factor 4)
- MAP7 (microtubule associated protein 7)
- PBK (PDZ binding kinase)
- PFKP (phosphofructokinase, platelet)
- PHYH (phytanoyl-CoA 2-hydroxylase)
- PLK1 (polo like kinase 1)
- PYCR1 (pyrroline-5-carboxylate reductase 1)
- QDPR (quinoid dihydropteridine reductase)
- RANBP1 (RAN binding protein 1)
- RNASE1 (ribonuclease A family member 1, pancreatic)
- SAMHD1 (SAM and HD domain containing deoxynucleoside triphosphate triphosphohydrolase 1)
- SCD (stearoyl-CoA desaturase)
- SPP1 (secreted phosphoprotein 1)
- TUBB4B (tubulin beta 4B class IVb)
- UAP1 (UDP-N-acetylglucosamine pyrophosphorylase 1)
- UBE2S (ubiquitin conjugating enzyme E2 S)
